# PA-75-VL17_0.01uM

Organism: Homo sapiens
Source: Harmonizome dataset NIBR DRUG-seq U2OS MoA Box Gene Expression Profiles
Set type: drug perturbation
Association: gene-drug perturbation associations by differential expression of gene following drug perturbation
Measurement: gene expression by RNA-seq

Dose=0.01uM (Novartis)

Increased expression (4):
- NT5DC2 (5'-nucleotidase domain containing 2)
- STOML2 (stomatin like 2)
- PGP (phosphoglycolate phosphatase)
- KLRC3 (killer cell lectin like receptor C3)
